GSE242333 0 V 2 SORAFENIB HUMAN
Homo sapiens, Enrichr library RummaGEO DrugPerturbations 2025

Study: GSE242333
Set type: genes differentially expressed after treatment with a drug or compound
Resource: https://rummageo.com/

Up-regulated or higher (1718):
RIMKLA DDX50 PDE1C NGF YAP1 DSE PSAT1 THBS1 FKBP8 LRP12 COL1A2 PTGS2 RUNX1 ADRA1B RHOJ ERC2 FNBP1 ACBD5 SYT12 ZDHHC2 KCTD9 MAPRE1 UACA GMNN DDIT4
RPL13A EIF3M UBE2B SLC25A32 B4GALT4 FBXO36 SERTAD4 TRIM68 CDKN2A UBE2L3 LIMA1 ETS1 ACTG2 KRT81 CDK19 SEPTIN2 STX7 ACTG1 C3orf18 FOSL1 RIPOR2 SLC27A1 QARS1 SLC1A5 MTCL1
EXOC1 DNAJC13 KLC1 DEPDC7 STK38L ADAM33 HTR1D ACTN4 SRPX2 ALKBH3 ATF6 ZER1 SNX18 MAFK CCN2 TALDO1 FGF5 ACTA2 IGF2BP3 PI4K2A SH3BP4 APOL3 BNIP3 ZNF449 IQCJ-SCHIP1
FAM162A NLRC5 MAF1 IFRD1 ARSI SGMS2 PRELID2 ADGRB2 LIMS2 MAMLD1 SHARPIN CDYL KCNJ2 GCC2 AFF4 BTN3A3 NIPAL3 TAPT1 CD99L2 UNC5B RBFOX2 GLIPR1 TMEM65 TENM2 PFN2
CC2D2A APLN MRC2 ADCY7 CNN1 SERPINE1 RNASEH2A RAB6B CD274 TPM4 PXDN BCAR1 LAYN DARS1 FRMD5 LRRC3 PLA2R1 NRP2 BCAR3 LPCAT2 FOXS1 PRR5L PURA YME1L1 FAM13B
CARD19 PPP1R12A HDAC9 EIF4E3 EGLN3 MED28 NIPAL4 IRF1 MTPN NDRG1 EDIL3 SMIM13 RABGGTB ARL6 C5orf24 ASNS SNTA1 EIF2S2 CAV1 GADD45B BBS10 SH3KBP1 ACD HBEGF LMNA
LTBP1 IGFL3 IRS2 RPS6KA4 SLC5A3 CASK WBP1L NEK7 CLTA PEA15 TNFRSF12A SRMS ITGB1 SLC25A38 SPTLC2 LRRC49 TRAM2 ADM2 CTPS1 CHST15 PPIAL4G SLC2A1 MINDY4 POLD4 RPL19
BMPR2 PARN LAPTM4A ARHGAP23 LOXL1 TRIM8 IL18BP MARK3 LIMS1 MFAP2 ASAP2 TSC22D3 PFN1 FOXP1 FSTL3 ZNF503 TANC2 NAV1 PGM1 ADAMTS15 FAM177A1 ULBP3 GDI1 TIMMDC1 RASGRP3
LNPK CCSER2 SERPINB2 LONP1 DCBLD1 SEC13 SRSF8 CEP85L EHD2 RANBP9 SNPH C6orf62 TAX1BP1 PTPRR SCGB1D1 NPEPPS STX5 TRIM23 IDS SDC2 FBH1 FKBP14 DBNL N4BP2L2 KCTD11
TOX4 NBEA SLC18A3 TWF1 RPL15 EMD DDIT3 SLC3A2 PACRGL PPP1R13L PLOD2 TARS1 USP8 AK4 XPOT CCL2 OSTM1 OSBP C1D OSR1 PEAR1 BRIP1 LIPH DAB2 SEL1L3
PPL MXD4 C14orf119 AOPEP COL7A1 TUT7 STX1A TIMP2 RAI14 TEX2 RABAC1 ADGRA2 NES TMEM45A ISLR GLI2 SCAMP1 SPTB SMIM44 LRRFIP1 CD109 TUBB2A PROCR FRMD6 CNN3
CELSR1 VPS13D GPR158 SLC1A4 EEIG1 RGS4 SIRPA ATP8B1 MAGEA2 GOLGA8B GTPBP2 PICALM GOLGA3 MMP10 LOXL2 EHBP1 SLC9A7 SLC35E1 EFEMP1 LDHA GOLGA4 SIDT2 STK40 COX7A2L VMA21
NFIX PRSS23 ARHGEF2 FLNB CORO1C LUZP2 MED14 ACOT7 GYS1 MARVELD1 NDUFA10 MAML2 MED12 PRICKLE1 TNFRSF9 ANKLE2 IL15 TET1 SLC2A12 SENP5 JUP ENC1 SHISA5 TMEM267 FOXK1
ZYX INSIG2 FOXN3 ATOSB ADAMTS1 FAAP100 MAP3K5 P3H2 NAPG SEC61G STX8 MACF1 SERPINH1 TIMP4 FAM107B BBS9 HSPA13 TCAF2 PDGFRB PTPN20 EHBP1L1 METTL8 CDC27 GOSR2 NRXN3
DDB2 KLHL24 MMP14 YIPF2 COL4A3 SLC25A46 CYBRD1 SKIC3 ATP8B4 CCDC85A KPNA1 RALA S100A6 RAB32 RPS12 KDELR2 PRKCA ARF6 HDLBP GSDME ANKFY1 NUMBL TMED4 RAB23 RNF41
RAB3IP YWHAZ FLII GREM1 SNTB2 ATP2C1 PLD3 APLP1 TTLL7 PARVA EIF2AK3 ARMCX1 ASAP1 FLRT3 IGDCC4 MARCHF4 PHC3 SLC22A5 GALNT2 TES VCL ZNF460 ITGB1BP1 LAMB1 ZNF655
ZZEF1 TMTC3 TWSG1 YKT6 SHOC2 IKZF2 VLDLR DYNC1LI2 CPA4 RAB30 CTTNBP2NL BNIP3L SERPINE2 TADA3 PLPPR1 SPRED1 CDK2AP2 C22orf23 NGFR FAM114A1 PHGDH EEF2 HIF1A SLITRK6 MTMR3
UGP2 VAMP3 FLNA NFE2L3 STAC DDR2 RAB3GAP1 NPPB VSTM2L CHSY1 FHIP1A ULK4 ADAM9 LARP6 MYOF ENAH SLC46A3 SACS PITRM1 SLC7A5 PPP3CA SERINC1 DNAJB4 GALNT18 FAM3C
SCN9A RNF14 FSIP1 ULK1 GADD45A SYT1 TRPM7 TEP1 GPC1 PDLIM2 FBXO32 GRAMD4 PDGFC DAW1 ITGB3 GOLGB1 ATAD1 SMARCA2 COPZ2 BOD1L1 UBR4 TERF1 F2R GARS1 EPAS1
DYSF PWWP2A EIF4EBP1 CHD9 ATP8B2 BAZ2B STX12 SLC48A1 RFTN1 SLC30A7 KIAA1191 STK17B WNT5B DDHD2 GLIPR2 DUSP12 ARLN AMFR ZNF674 STAT2 C3orf52 ITGA4 SARS1 ERRFI1 GARRE1
SPAG4 ATXN1 RPL31 BAIAP2 CPLANE1 TRPC4AP NKAIN4 RTN4 FOSL2 CLASP1 RORA BDNF COL14A1 CEP250 GLMN TFG BIRC7 RGMB EXT2 SUN1 P2RX1 RRAS ZFHX4 TGM2 PDZRN3
PLEKHG3 PLXND1 SMURF2 FAM168B PLSCR1 METRNL TBC1D9B TGFBR1 RPL8 APBB2 HOXA13 ESYT2 HSPB1 KCNB2 TEAD1 UNC13D EIF3E ZPR1 NBPF1 SERINC3 SCRN1 FOXJ2 GNPNAT1 ANGPTL4 SLC6A6
CRYAB HERC4 METAP2 GOPC KDM4B CACNA1B ZNF25 ADGRG1 KAT6B YWHAB WDFY1 WDPCP IGFBP4 EYA4 IRAG1 FBXL20 CCNI ANKRD36B MYBL1 COL12A1 GNB5 PGRMC2 SNAI2 WIZ TRIM2
MGAT4B EDEM1 DAD1 TP53 ICA1 SFTPA2 FOCAD TRIP10 PARP4 VDR GXYLT2 KLF10 CCDC80 SAMD4A TBC1D2B DCAF8 MIMS1 ZNF41 MT1X BNC2 ZC3H7A ITPRIPL2 CAPZB MYL9 DBN1
ESCO1 WFDC13 AHR GOLT1B COL3A1 ADORA2B PHLDB2 DTD1 SATB1 ZNF697 UBA1 MATN2 TRIQK TMSB10 GPC6 RIMS3 NUAK1 MLF1 HIVEP3 KCNN4 ABHD4 RAP1A RTL10 HSPG2 GSN
SLC7A11 ZC3H12C AKAP12 OAZ1 MUS81 MKRN1 ACTN1 SLAMF7 OCLN UBE3C CAMK1D FZD6 HYCC1 TOGARAM1 UBE2J1 SPECC1L CD55 PPM1G TGFBI ARB2A XRN1 HERC3 TMEM230 PTPRJ TWF2
PLPPR2 EHD1 PAPPA WNT2B COMMD7 NAPSA PDLIM1 GDAP2 COG5 UXT MBNL1 GSK3B FAM174A BBX TMEM14C ANKMY2 APP CHMP1B OXSR1 NCKAP5 ZFYVE1 PJA2 F3 ZNF395 SLC25A3
UGT2A1 IFNAR1 PLEC TLCD4 CACNB4 DCUN1D3 DNAL1 SPTAN1 MKNK2 ASS1 ANXA2 SLC7A1 ALDH1L2 FAABTP KAZALD1 ABCC3 SAMD9L INHBA GASK1B LDLRAD4 TRAK1 EFCAB13 PPFIBP1 PYCR1 C1GALT1
SMARCAL1 LEFTY2 WASHC4 RNF217 SH3BGRL3 GNB1 CDC16 TXNRD1 GRK4 CPEB2 EPSTI1 CCDC93 CCZ1B ZDHHC8 CLIP1 MICAL1 CYP2U1 PERP SFXN3 CHMP5 VIRMA SHMT2 GDF6 GPN1 STARD13
RAB18 CLCF1 CSDE1 TINAGL1 ACVR1 RAB28 PTPRB ATRNL1 SVEP1 SORL1 ACTC1 PDPK1 RIC8A CAVIN1 GFOD1 ATP6V1C1 CSRP1 NOLC1 CPNE3 KCTD10 WDR45B MAP4 CDH2 PTPRE KLF6
ACOX3 XKRX NEXN NXN ATP2B4 PRKACB LIPN RNF216 SPAG1 IRF2BPL MVP ARL2BP COL16A1 STRIP1 PDLIM7 SNX11 RNF145 CRTAP CTBS AP3D1 SUSD2 REXO2 TNK2 ZZZ3 LPP
RCN1 PALM2AKAP2 MOB1A ZDBF2 DPY19L1 SYNPO GARNL3 SNX6 NUB1 PCK2 FMNL3 MTHFD2 ZNF827 RBMS1 UBA7 TSG101 PODXL NFE2L1 PARVG MAP2K5 RPS16 NAA10 DCLK2 SLC29A1 SLC16A12
ZC3HAV1L BCLAF3 YPEL5 ARL6IP5 CAP1 VPS41 ST6GALNAC3 IFNGR1 RC3H2 CYFIP2 EPOR ITGB8 FGF11 HS3ST3A1 FARSA ERCC6 RSL1D1 GUCY1A2 KIRREL1 FOLR2 CDK6 SLC26A2 CAPN6 EAPP YARS1
HIVEP2 TMEM268 CDKN2B FYTTD1 OSBPL10 MLLT10 ZBED11 ADGRF5 SAMD8 OAT MYH9 PRSS12 VPS4A ZCCHC24 ZFPL1 BCL11B RABGEF1 RGS5 MXRA8 POTEF ATP6V1G1 YIF1A COMT RBMS3 VIM
GLB1 GPX8 KLHL36 PIAS2 PBXIP1 VGLL3 AARS1 PLXNA1 ITGA11 NT5DC3 RFK PDK3 FBN1 COPA VCAN LRP10 ZBTB1 FEZ2 PAFAH1B1 JAK1 RPS5 BCAT1 RNF19A ERC1 PTX3
EIF3C XPNPEP1 ECE1 CREB3L4 HERPUD2 YIF1B UBE2QL1 CHST7 CYTH3 SYNPO2 PRRC1 PALS1 TUFT1 ADAM19 BOK PKN1 EIF2S3 SAV1 MAPK7 CD81 IL6 TOM1L2 KRT17 EIF1 S100P
GRPEL2 PARD3 RAB5A RRAGA ICE1 KCTD16 ZSWIM8 TENM3 FSTL1 RAB5C MPRIP RBPJ WARS1 IGFBP3 TNNC1 LRATD2 CADM1 DNAJC15 COXFA4L3 DUSP14 POFUT2 IRAK1 PACSIN3 RACK1 ARHGEF17
GFPT2 SLC25A36 ZNF70 NFAT5 DPYSL2 CCPG1 PXDC1 PLEKHA2 SYNC HKDC1 NR2F1 DDR1 LANCL2 ZBTB24 ARHGAP31 SYTL2 GPC4 RNF150 GJA1 FERMT2 ILK RPL28 DAAM2 CNIH3 LTBP3
AP4E1 RHOA TRAM1 ENO2 RHOBTB1 CSNK2A2 BBS2 LRRC14 CCDC6 ANXA8L1 OSBPL3 NEDD9 GALNT6 OSBPL8 SEZ6L2 FILIP1L RARB PLOD1 MYOCD SEPTIN7 AP2M1 MAP1LC3B TPD52L1 GNAQ KLF5
DDX19B LOX SENP3 TMSB4X DR1 PPP1R15A UFM1 LIF RHOQ MED10 FMN1 FUT8 MT1E GRIA2 NDST1 TAGLN HERPUD1 BTBD10 ULBP1 GNG12 EIF2S1 BABAM2 CNN2 WLS WDTC1
MMP24OS SLC2A10 RAP1GAP2 RSU1 ZBTB47 ATG13 WDR47 SEC22B C19orf33 RPL18A TIMP3 ARF4 FARP1 JPH2 ETV3 PYGL PLBD2 RUSF1 ENO1 ERGIC1 ARHGEF28 AMZ1 MT1F ACTBL2 BHLHE40
RAB11FIP5 TSPAN2 WDR41 SIRT1 PLAT CPED1 RAB22A KLC3 ARPP19 CALM1 MAPK1 CFH DNPEP TUBA1A MRPL17 FJX1 EPHX1 RARS2 MFGE8 GSTM4 ACTR3 AGO2 LSAMP RPS19 GPR155
NAP1L1 CELSR2 LUZP1 PFKL TAC4 FLNC TMOD3 ZFAND3 COPG1 CDH17 WIPI1 MN1 TEX261 SEC14L2 SH3RF2 STK38 SNX3 EPPK1 PLXNA3 ZNF462 PGM2L1 APOL6 CARS1 SIAH2 AHI1
DDX18 SLC25A16 STXBP2 KLF7 BLTP3A RDH14 NCDN TP53I11 MDGA1 RPL37 PABPC4L EVA1A PITX2 MTCL3 INHBE GATD1 ANKRD28 DKK3 SAMTOR TTC39B ZBTB38 PAX6 KLHL35 ARL10 AMPH
CTTN SCAF11 PDCD1LG2 EMP1 CEP290 PMAIP1 SRGAP1 NPTX1 ABTB2 GAN RNF4 PLXDC2 ZXDB EIF3H CAVIN2 L3HYPDH NIBAN2 FEM1B RPL18 DCAF17 RRAS2 RTL6 ZNF608 CHST2 ACTR2
ITPR3 EDN2 SLC25A12 RPLP2 MAP1B TLCD3A PALLD ABHD12 TMEM123 ATOSA EFCAB14 PML CHRNB1 EMP3 RAB2A KCTD20 UBE2H ZNF514 RFNG TCEA1 FAM171A1 TOP6BL TGOLN2 CC2D1A VDAC2
MON2 PABPC1 KRT18 SERHL2 DHDDS ACOT9 SLC25A24 SEPTIN10 IL20RA PRNP UGCG S100A4 SNX30 LGALS1 SORT1 ARFGEF3 UAP1 CRIM1 TRDN EID1 ABLIM1 ATP6V1E1 MICALL1 CDA RBCK1
GFPT1 MEF2A KSR1 ST3GAL5 BPNT2 SMCR8 GHITM PFKFB4 DCUN1D5 MAP3K7CL POC1B CHAC1 AHNAK2 CSNK1A1 TOMM7 TMEM263 REEP3 HECA TGFB1I1 CERCAM MYC GOLGA8A PCNX1 PAMR1 RASSF4
LIMCH1 FNIP1 NTN4 EGR2 RECQL STEAP3 MTCL2 EFNA3 TRIM9 ZBTB4 CD151 TPM1 SCYL2 STX4 DOCK5 MLXIP DSG2 BHLHE41 PDXK TRAK2 MED15 TNFRSF11B ZNF365 KRT80 ATG2B
IGFBP5 URB1 RBM24 CNOT12 KDELR1 RAI1 TLN1 ZNF436 CD2AP NOTCH2 SLU7 GRB10 COL4A4 TPD52L2 RAB10 CCDC9B ERAP2 F13A1 STC2 CALU TMEM87B RHOC ABL1 ABCC1 PTPRA
L1CAM THSD1 ZNF805 SVIL ARL4C TXNDC5 TASOR2 ZNF512 P4HTM COL15A1 PYGB HAPSTR1 PCSK5 DIO2 CPE CD200 SLC6A9 SYDE1 STAMBPL1 NIBAN1 PFKP PANX1 PSG2 MICAL3 ECPAS
CALCOCO1 FAM43A C5orf15 VDAC1 RNF121 KRT86 IFT172 ADAM12 PRAG1 ALCAM QPCT FAM89B CD44 ETS2 CHIC2 COPB2 BACH2 PIK3CA PLCE1 RSL24D1 ZDHHC7 KLHL28 FAT3 B4GALT1 PFKM
ZCCHC18 CDK16 FGF13 RGCC P4HA1 WWC2 DNAJB1 F2RL1 WDFY3 RECK TAGLN2 MAGED2 EEF1AKMT3 DENND2B PLPP1 GNPDA1 DENND5A DPYSL3 LACTB2 GOLGA7 ENDOD1 GRM1 TNFAIP8 TSPAN14 MGLL
MICAL2 CALD1 TBC1D19 KLHDC10 PALM B4GALNT3 LGALS3BP SCMH1 NBAS PARVB DCAKD CAV2 CTHRC1 BLTP1 GPRC5A ANXA1 YBX3 FBXO42 CBR3 ARMC9 TMEM64 ACKR3 TCP11L2 LRRC8A HSPA2
LMCD1 UST CREB5 MAN2B2 EPB41L2 NUDCD3 CDIPT GPT2 EDN1 SLC41A2 TGFB2 GRN RIN1 DNM3 RALGAPB RAB11FIP1 NF2 RUNX2 WWP2 JRKL MIGA1 TSPYL4 NPRL3 LMLN STRA6
ARAF DCAF16 AMPD3 CHRDL1 DLC1 TUBB6 ARHGAP21 AKNA RBM41 PACS1 AZIN1 TJP1 RUSC2 FBXL5 COTL1 ADAMTSL5 RASGRP1 PNMA2 ERI3 AFAP1 BMP1 WDR1 PPP1R18 TMEM131L TIMP1
ANXA6 NOTCH3 PPM1E RASA2 DOK7 CLHC1 SNX20 RALB EIF6 NR1D2 SSPN ZMIZ2 CRABP2 IFFO2 SEMA3C MYADM TNKS2 RPGRIP1L ZNFX1 RIMOC1 EIF3F RHOBTB3 CDC50A ZBTB11 IARS1
VPS39 SBDS EEA1 FZD2 HNF1B ERO1A ZNF17 STAM2 DNAJC1 ANKRD36 TNS1 SKIL S100A10 MAP3K2 SAR1A LIFR MFAP4 VAT1 SLC35F6 GPRC5B TRIO ADM PAPSS2 SERPINB8 PLEKHG1
NECAP2 TMOD2 OGFRL1 PIEZO1 SGPP1 EZH1 GNA13 EFNA5 LAMP2 COPB1 MT2A NDFIP1 HSF1 SLC10A3 FAM120A RBMS2 GALNT10 EPS15 TRIM16 CACHD1 MTCH1 PAFAH1B2 NPFFR2 DLGAP4 CLIP4
NNMT SLC30A4 MINDY2 DDAH1 SMIM29 EDEM2 OGA CLN8 MMP24 C1orf198 ANXA3 RNF20 GUCY1B1 PLAAT3 KDM3A ATL3 TPD52 OLFML2A CLTCL1 PTGFRN CLIC4 PXMP2 MYO1E FYN FNDC1
SLC2A3 ATP6AP2 FSCN1 RAB6A SPINT2 USP11 PPP1CB MXRA7 ARSJ CIZ1 ABR MYL6 DDX60 RCAN1 TTC3 PRKAG2 AKTIP TMEM158 SPAG9 RAVER2 RASSF2 CAPN2 GPR107 DYNC2H1 LRRC32
ATP2A3 ANXA5 MFAP3L LZTR1 SPEG CD59 TIAM2 RNF144B DDX49 CD164 MSRB3 TRIM44 REEP5 ANTXR1 CCDC33 NARS1 RNF24 FAT4 MAP3K20 DNAAF9 PRTFDC1 RIN2 MYO9A MYCBP2 DST
PPP1R2 WASF2 RAB12 PLCB4 MYO5A RNF215 LHCGR AXL EPG5 MEAK7 CTNNA3 WDR11 TNFSF9 KLHL30 KCNH8 TMEM243 YIPF5 ASPH CTIF FAT1 RPS13 PLAUR ABCA8 TOMM70 RTL8C
FRS2 IGFBP7 PPP1R3C PDE5A RRAGD SPARC DPY19L4 FBXL7 COL1A1 VAMP7 RPS20 STIM1 ETV6 GLS2 WWTR1 HGSNAT PTGES3L KCNMA1 NCOR2 IFIT5 MARS1 PCID2 IFFO1 TBC1D23 FAM13C
CLASP2 RELA GALNT5 ZDHHC17 C5orf46 DMAC1 TRIM46 EVI5 FILIP1 FOXO3 PLPP6 PLCXD3 P4HA3 SLC38A1 PCYT1A RPL14 NDUFB11 GRINA OR10AC1 DCBLD2 NANOS3 TSPO KRT7 CORO2B NIFK
SLC12A4 PVR DPH3 MRTFA EEF1D KDM1B JTB EZR PTK2 APPL1 FAM20C CTDSP2 ARID5B NOL6 APPL2 MYLK AP2B1 CLMN NAV3 PPP1R14A PKD1 MPLKIP MAPKAPK2 OPTN SYT16
LMO7 MMP2 ARPC2 ST3GAL6 AKR1B10 SSH1 KXD1 QKI AK2 P4HA2 UHMK1 PLSCR4 SUPV3L1 TEAD3 SGPL1 MACIR PNMA1 CDC42EP3 MTHFD1L NYAP2 FHIP2A PPP1R14C TMF1 NMI ARFGAP1
DDX60L MBNL2 OSBPL1A TLR1 TCP11L1 ANAPC5 NEK11 PPP2R3A SDC3 LDAF1 TAGAP PREPL BCL10 MMGT1 COG6 CDK13 IRF9 NEDD1 ZKSCAN8 VSIG2 EIF4G2 SLC16A4 CCND1 NEBL DCAF10
ZNF621 TNFRSF19 ITGA3 MB21D2 CIDEA MRAS MTMR2 MOV10L1 SPRYD3 DOCK9 SH3BP2 CFL2 C12orf75 DERL1 MAX NCF2 SNAP25 IFI16

Down-regulated or lower (1643):
A1CF, ABAT, ABCA1, ABCB10, ABCC2, ABCC6, ABCD3, ABHD17B, ABHD3, ABI2, ACAA1, ACACA, ACAP3, ACIN1, ACLY, ACOT2, ACOX1, ACSL3, ACSL4, ACSM2B, ACSS3, ACVR2B, ACY1, ADAM23, ADAMTS9,
ADAMTSL4, ADAR, ADAT2, ADCY10, ADGRA3, ADGRD1, ADGRG5, ADGRG6, ADGRL2, ADGRV1, ADH6, ADIPOR2, ADNP2, AFF1, AFMID, AGFG2, AGMAT, AGMO, AGPAT2, AGTR1, AGXT, AHCTF1, AHCY, AHSG, AJUBA,
AKAP7, AKAP8, AKR1C1, AKT1, ALDH1A1, ALDH3A2, ALDH7A1, ALG5, AMBP, AMOT, AMOTL2, ANAPC7, ANGPTL3, ANK3, ANKEF1, ANKRD17, ANKRD65, ANLN, ANO1, ANO5, ANP32E, AP1M2, AP4S1, APBA1, APH1A,
APH1B, APLP2, APOA1, APOA2, APOBEC4, APOC1, APOC2, APOC3, APOE, APOH, APOM, APOOL, ARHGAP18, ARHGAP5, ARHGAP9, ARHGEF10L, ARHGEF16, ARHGEF26, ARHGEF39, ARID1A, ARID3A, ARID4B, ARL6IP1, ARMC6, ARRB2,
ARSF, ARSL, AS3MT, ASCC3, ASF1A, ASGR1, ASGR2, ASPM, ASPNAT, ASRGL1, ATAD2, ATAD5, ATG16L2, ATL2, ATP1A4, ATP1B1, ATP2A2, ATP2B4, ATP5F1A, ATP5MC1, ATP5MC3, ATP7B, ATP8A1, ATP9A, AURKA,
AURKB, AVPR1A, B3GALT1, B4GALNT1, B4GALNT4, BAIAP2L1, BATF2, BCAM, BCCIP, BCL3, BCL9, BCOR, BCORL1, BCR, BEND3, BHMT2, BICC1, BIRC5, BLM, BLTP3B, BMP2, BMP2K, BPNT1, BRCA1, BRCA2,
BRDT, BRI3BP, BRINP3, BTG2, BUB1, BUB1B, BUB1B-PAK6, C1RL, C1S, C2CD4C, C2CD5, C2orf69, C2orf72, C3, C3orf22, C4A, C4B, C5, C8A, C8B, CACFD1, CACYBP, CADM4, CADPS2, CALM3,
CAMK2D, CAMSAP3, CAND1, CARD10, CARD16, CARHSP1, CASP6, CBX2, CBX5, CCAR2, CCDC117, CCDC141, CCDC150, CCDC198, CCDC68, CCL20, CCNA2, CCNB2, CCNE1, CCNF, CCNG1, CCR6, CD207, CD24, CD302,
CD320, CD37, CD46, CDAN1, CDC20, CDC25A, CDC25C, CDC42EP1, CDC42EP4, CDC45, CDC6, CDCA2, CDCA3, CDCA5, CDCA7, CDCA8, CDHR3, CDK1, CDK2, CDKN3, CDT1, CDX2, CEACAM1, CEBPA, CECR2,
CEMIP2, CENPE, CENPF, CENPH, CENPL, CENPM, CENPO, CENPU, CENPX, CEP170, CEP78, CERS2, CFAP161, CFAP73, CFH, CFHR1, CFI, CGNL1, CHD1L, CHDH, CHEK1, CHKA, CHRD, CHRM3, CHST1,
CHST12, CHST13, CIP2A, CKAP2, CKAP2L, CKB, CKM, CKS1B, CLDN1, CLDN6, CLIC1, CLN3, CLSPN, CLSTN3, CLU, CMC2, CMTM8, CNKSR3, CNNM3, CNOT7, CNOT9, CNST, CNTNAP4, CNTRL, COASY,
COBL, COBLL1, COCH, COL11A1, COL27A1, COL4A5, COL4A6, COL5A2, COL9A2, COLEC12, COQ8A, CORO2A, COX7B, COXFA4, CP, CPAP, CPB2, CPM, CPNE1, CPSF4, CPT2, CPVL, CRELD2, CRIP3, CRLF1,
CRYZ, CSE1L, CSF1, CSK, CSNK1E, CSRNP3, CTNND2, CTSC, CTSD, CTSH, CTTNBP2, CUL3, CXADR, CXCL1, CXCL10, CXCL16, CXCL5, CXCL6, CXCL8, CXXC5, CYB5B, CYB5R3, CYBA, CYP1A1, CYP26B1,
CYP27A1, CYP2C19, CYP4F12, CYP4F3, CYP51A1, CYREN, CYRIA, DACT2, DAGLA, DAPK1, DARS2, DBF4, DCAF4L2, DCAF7, DCDC2, DCHS1, DCHS2, DCP2, DCPS, DCTPP1, DCUN1D4, DDX11, DDX17, DDX24, DECR2,
DEFB1, DENND10, DENND4A, DENND4B, DEPDC1B, DGAT2, DHCR24, DHCR7, DHDDS, DHFR, DHRS3, DHX9, DIAPH1, DIP2B, DIPK1B, DKK1, DLAT, DLGAP5, DLK1, DMD, DMKN, DNA2, DNAAF3, DNAH14, DNAJC16,
DNAJC3, DNAJC9, DNMT1, DOCK4, DOCK8, DPP4, DPY19L3, DRAM1, DTD2, DTL, DTNA, DTX1, DTX4, DUSP5, DUSP6, DUSP9, DYNC1LI1, DYNC2I2, E2F1, E2F8, EBPL, ECEL1, ECH1, ECHDC2, ECT2,
EDEM3, EFNA1, EGFL7, EGFR, EIF3A, EIF4G1, ELL2, ELMO1, ELOVL2, ELOVL6, EMID1, EML4, ENOX1, ENPP1, ENPP2, ENSA, ENTPD6, ENTPD7, EPHA5, EPHB4, EPHX2, EPRS1, EPS8L3, EPX, ERBB3,
ERBB4, ERCC6L, EREG, ERG28, ERH, ERMP1, ERO1B, ESCO2, ESPL1, ESRP2, ETFA, ETV1, ETV4, EWSR1, EXOC3L4, EXOC6, EXTL3, EZH2, F5, F7, FABP1, FADS2, FAM110A, FAM111B, FAM13A,
FAM151A, FAM169A, FAM20A, FAM20B, FAM229A, FAM53B, FANCA, FANCB, FANCD2, FANCI, FANCL, FANCM, FASN, FASTKD5, FBF1, FBL, FBLN1, FBN3, FBXO5, FCGRT, FDFT1, FDPS, FEN1, FES, FGA,
FGB, FGD3, FGD4, FGF12, FGFR3, FGFR4, FGG, FGL1, FIGNL2, FKBP5, FLVCR1, FMOD, FOLH1, FOXA1, FOXA2, FOXA3, FOXM1, FOXN2, FOXO1, FOXP2, FOXRED1, FRAS1, FRAT1, FRAT2, FRK,
FRRS1, FRY, FSIP2, FST, FTL, FUBP1, FURIN, FUS, FYB2, FZD4, FZD5, FZD9, FZR1, G2E3, G3BP2, GABRA2, GABRA4, GABRB1, GABRE, GALC, GALNT1, GAS2, GAS2L3, GATA2, GATA3,
GATA4, GBA2, GC, GCH1, GCLM, GCNT4, GEN1, GGA1, GGH, GGPS1, GGT1, GINS1, GINS2, GJB1, GK, GLCCI1, GLDC, GLTPD2, GLUL, GLYCTK, GMNN, GNAI1, GOLT1A, GPAM, GPC3,
GPCPD1, GPD2, GPER1, GPRC5C, GPRIN3, GPSM2, GPX3, GRB14, GREB1, GREB1L, GRHL1, GRID1, GRID2, GRIK5, GRK2, GRK3, GRTP1, GSE1, GSR, GSTA4, GSTO2, GTPBP6, GTSE1, GUCD1, GYG2,
H1-0, H1-1, H1-10, H1-2, H1-4, H1-5, H2AC11, H2AC12, H2AC14, H2AC20, H2AC21, H2AC25, H2AC4, H2AC6, H2AC7, H2AX, H2BC11, H2BC12, H2BC13, H2BC17, H2BC18, H2BC21, H2BC26, H2BC3, H2BC4,
H2BC5, H2BC9, H3-3B, H3C13, H3C7, H4C15, HAAO, HABP2, HACD2, HACD3, HASPIN, HAVCR1, HCAR3, HEATR5A, HECTD1, HELLS, HGD, HHEX, HIBCH, HIC2, HIP1, HIPK2, HJURP, HJV, HLF,
HMGA1, HMGA2, HMGB1, HMGB2, HMGB3, HMGCR, HMGCS1, HMGCS2, HNF1A, HNF4G, HNMT, HNRNPA1, HNRNPA2B1, HNRNPA3, HNRNPC, HNRNPD, HNRNPH1, HNRNPK, HNRNPU, HP1BP3, HPGD, HPN, HPX, HROB, HS2ST1,
HS3ST3B1, HS6ST2, HSD11B2, HSD17B10, HSD17B12, HSD17B4, HSD17B7, HSP90AA1, HSP90B1, HSPA4, HSPA8, HSPD1, HSPE1, HUWE1, HYAL2, HYDIN, HYOU1, IARS2, ICA1L, ICAM1, ICMT, ID1, ID2, ID3, ID4,
IDE, IDH1, IDH2, IDI1, IER5, IGDCC3, IGF1, IGF2, IGF2BP1, IGFBP1, IGSF1, IHH, IL13RA1, IL17RB, IL1RAP, IL1RN, ILF2, IMPA2, INAVA, INPP1, INSIG1, INSR, INTS10, INTS6, IPO9,
IQGAP2, IRS1, ISOC1, ITGA6, ITGAV, ITIH2, ITPKA, ITPR2, ITPRIPL1, IVNS1ABP, JAG1, JAML, KANK1, KANSL1, KBTBD7, KCNH7, KCNJ8, KCTD3, KDM3B, KDM5B, KIF11, KIF12, KIF13B, KIF14, KIF18B,
KIF20A, KIF20B, KIF21A, KIF22, KIF5C, KIF7, KIRREL2, KLB, KLHDC2, KLHL23, KLHL32, KLHL5, KLKB1, KMT2A, KNG1, KNL1, KNTC1, KPNA2, KPNA3, KPNB1, KRT19, KYNU, L3MBTL3, LAD1, LAMA5,
LAMC1, LBR, LDLR, LEO1, LEPROT, LGALS8, LGI4, LGR4, LGR5, LGSN, LIMD2, LIN28A, LIN28B, LIN54, LIN7A, LIN9, LINGO1, LIPC, LLGL2, LMBR1, LMBRD1, LMNB1, LONRF3, LOXL4, LPGAT1,
LPIN2, LRBA, LRG1, LRIG1, LRP1B, LRP3, LRP5, LRP6, LRP8, LRRC20, LRRC40, LRRC61, LSM3, LSR, LUM, LVRN, LYPLA2, LYZ, MACROH2A2, MAD2L1, MAD2L1BP, MAFB, MAL2, MALT1, MAML3,
MAN1A1, MANF, MAOA, MAOB, MAP3K11, MAP4K4, MAP7D2, MAPK13, MARCKSL1, MASP1, MAST4, MAT1A, MATN3, MATR3, MBL2, MBNL3, MCAM, MCL1, MCM3, MCM4, MCM5, MCM6, MCM7, MCM8, MDC1,
MDK, MDM4, MDN1, MECOM, MEF2C, MEIS2, MELK, MEP1A, MESD, METTL13, METTL21A, METTL9, MEX3A, MFSD6, MGAM, MGAM2, MGAT4A, MGST2, MID1IP1, MID2, MIDN, MIS18BP1, MKI67, MKKS, MLLT11,
MMAB, MMD, MMP1, MMP16, MMS22L, MOV10, MPC2, MPHOSPH6, MPHOSPH9, MPST, MPZ, MPZL1, MPZL2, MPZL3, MROH9, MRPL14, MRPL42, MRPS14, MRPS21, MRPS33, MSH2, MSH5, MSH6, MSMO1, MTARC1,
MTHFD2L, MTSS1, MTSS2, MTTP, MTUS1, MUC13, MUSK, MVD, MVK, MXD3, MYBL2, MYCN, MYO1B, MYO6, MYORG, MYRF, N4BP2, NAA15, NAPRT, NASP, NAT8, NAV2, NBPF20, NCALD, NCAPD2,
NCAPD3, NCAPG, NCAPH, NCOA2, NDC1, NDOR1, NDUFC2, NDUFS2, NDUFV2, NEK2, NEK3, NEMP1, NEMP2, NEU4, NFKBIA, NFRKB, NFXL1, NFYA, NGEF, NHERF1, NID1, NID2, NIPBL, NME3, NOA1,
NONO, NOP56, NOP58, NOTCH1, NOVA1, NPC1L1, NPM2, NPNT, NQO1, NR0B2, NR1H4, NR5A2, NR6A1, NRCAM, NRIP1, NRP1, NSD2, NSMCE4A, NTPCR, NTS, NUBPL, NUCKS1, NUDT15, NUP133, NUP153,
NUP188, NUP205, NUP210, NUP50, NUP62, NUSAP1, OAF, OBSL1, OCA2, OCRL, ODR4, OIT3, OLFM2, OLFM3, OLFML3, ONECUT1, ONECUT2, OR12D2, OR52E5, OR5V1, ORC6, ORM2, OTUD7B, OTULINL, P2RY8,
PABPN1, PAH, PAICS, PALMD, PANK3, PAQR9, PARD6G, PARM1, PARP1, PARP2, PATZ1, PAXIP1, PAXX, PBK, PBX1, PCDH17, PCDH20, PCDHA12, PCDHA2, PCDHB13, PCDHB5, PCM1, PCNA, PCOLCE2, PCSK6,
PCSK9, PCYT1B, PCYT2, PDE3A, PDE3B, PDE4B, PDE4D, PDE9A, PDGFRA, PDIA3, PDIA4, PDIA6, PDS5A, PDS5B, PDZK1, PEBP1, PEG10, PGLYRP2, PGPEP1, PHACTR2, PHF12, PHF13, PHF3, PHGDH, PHIP,
PHKA2, PHLDB1, PHLDB3, PHPT1, PIAS1, PIGC, PIGZ, PIK3C2B, PIK3R3, PILRB, PIM3, PIMREG, PIP5K1A, PKDCC, PKN3, PKP4, PLA2G12B, PLAGL2, PLCB1, PLCH1, PLCXD1, PLEKHG6, PLEKHH2, PLIN2, PLK1,
PLK4, PLP2, PLS1, PLXNB1, PLXNC1, PMF1-BGLAP, PNKD, PNPLA3, PODN, POGK, POGZ, POLA1, POLA2, POLDIP2, POLE, POLGARF, POLR1B, POMK, PON2, PON3, POP7, POU2F1, PPARG, PPARGC1A, PPIG,
PPM1L, PPP1CC, PPP1R10, PPP1R15B, PPP1R3A, PPP2R1B, PPP2R2A, PPP6R2, PPP6R3, PPT1, PPY, PRC1, PRDM6, PRDX1, PRDX3, PRDX5, PRIM1, PRKCSH, PRKD1, PRLR, PROC, PROCA1, PROS1, PROX1, PROZ,
PRPF38B, PRPSAP1, PRRC2C, PRRG4, PRRT1B, PRRX1, PRUNE1, PSIP1, PSMA7, PSMB4, PSMC2, PSMD1, PSMD11, PSMD14, PSMD4, PSME4, PSRC1, PTAR1, PTBP1, PTCHD4, PTGDR2, PTMA, PTPN3, PTPRF, PTPRG,
PYDC1, PYM1, QPRT, RAB34, RAB3C, RAB3GAP2, RAB4A, RAB8B, RABGAP1L, RABL6, RAD51AP1, RAD54L, RADX, RANBP1, RANGAP1, RAP1GAP, RAP2A, RAPGEF5, RASGRF2, RBBP4, RBL1, RBM12, RBM14-RBM4, RBM26, RBM3,
RBM34, RBM47, RBM8A, RBMX, RBP4, RC3H1, RDH11, RDX, RECQL4, REEP4, REEP6, RELN, REPIN1, RERE, RESF1, REST, RFC3, RFC4, RFX3, RGS18, RGS2, RGS21, RHBDD3, RHOU, RIBC2,
RIC3, RNF128, RNF157, RNF168, RNF220, RNF224, RO60, ROBO1, RPN1, RPN2, RPRD1A, RPS6KA3, RRAGB, RRBP1, RREB1, RRM1, RRM2, RTN4R, RTN4RL1, RXRA, RXYLT1, SAA4, SACK1D, SAE1, SALL4,
SAMD11, SAPCD2, SARDH, SARM1, SASS6, SCARB1, SCARB2, SCCPDH, SCFD1, SCGN, SCLY, SCML1, SCML2, SCYL3, SDC1, SDC4, SDHA, SDK2, SEC11C, SELENBP1, SELENOH, SELENOI, SELENOP, SEMA3F, SEMA4G,
SEMA6A, SEMA7A, SEPHS2, SERINC2, SERINC5, SERPINA10, SERPINA4, SERPINA5, SERPINA6, SERPINA7, SERPIND1, SERPINF1, SERPINF2, SERPING1, SESTD1, SETMAR, SF3B3, SFPQ, SFXN5, SGK3, SGO1, SGO2, SH3D19, SH3PXD2A, SHANK2,
SHC1, SHROOM1, SHROOM2, SIK3, SIN3A, SIPA1L2, SIPA1L3, SIRAL2, SIVA1, SKA1, SKA2, SKA3, SLAIN1, SLC12A7, SLC16A10, SLC16A7, SLC17A1, SLC17A8, SLC19A1, SLC19A2, SLC19A3, SLC20A2, SLC22A31, SLC22A7, SLC22A9,
SLC24A1, SLC25A1, SLC25A15, SLC25A18, SLC25A21, SLC25A33, SLC29A2, SLC29A4, SLC2A14, SLC2A2, SLC2A6, SLC30A10, SLC37A4, SLC38A11, SLC38A3, SLC38A6, SLC39A10, SLC39A14, SLC40A1, SLC43A1, SLC43A3, SLC46A1, SLC4A10, SLC4A11, SLC5A6,
SLC5A9, SLC71A1, SLC7A10, SLC7A2, SLCO1B3, SLCO2B1, SLCO4C1, SLFN11, SMAD2, SMAD5, SMAD6, SMAD9, SMAP2, SMARCA1, SMARCA4, SMARCB1, SMC1A, SMC4, SMCO4, SMG7, SMIM14, SMIM32, SMOX, SMTN, SNRNP40,
SNRPA, SNRPB, SNTB1, SNX5, SOAT1, SOAT2, SOBP, SORBS1, SORD, SOS1, SOWAHA, SOX13, SOX21, SOX4, SOX6, SP4, SP8, SPAG5, SPDL1, SPHK1, SPINK1, SPON2, SPRY1, SPRY4, SPSB4,
SPTLC3, SQLE, SRCAP, SRCIN1, SREBF1, SREBF2, SRPK1, SRSF1, SRSF10, SRSF2, SRSF3, SRSF6, SSR2, SSTR1, SSTR2, SSUH2, ST14, ST20-MTHFS, ST6GAL1, ST8SIA3, STARD10, STARD4, STAT1, STEAP2, STIL,
STK26, STK39, STK4, STMN1, STOM, STON1, STRBP, STRN3, STS, STT3A, STXBP4, SUCLG2, SUGP2, SUMO2, SUN2, SUV39H1, SV2A, SYCP2, SYTL5, TAB3, TACC3, TACR1, TADA1, TAF5, TAF5L,
TAFA4, TBC1D12, TBC1D8, TBCEL, TBL1X, TBX2, TBX3, TCAF1, TCAIM, TCIRG1, TDO2, TEAD2, TEDC1, TEDC2, TELO2, TENM4, TENT5A, TERT, TEX15, TEX19, TFAM, TFPI, TFR2, TFRC, TGFBR2,
TGIF2, THBS4, THPO, THRB, THSD4, THSD7A, TIA1, TICRR, TIGD2, TIMELESS, TIMM17B, TINAGL1, TIPARP, TIPE1, TIRAP, TJP2, TK1, TLE1, TLE5, TM2D3, TM4SF1, TM4SF4, TM4SF5, TM7SF2, TMBIM1,
TMC6, TMCC1, TMCO1, TMED5, TMEM132A, TMEM135, TMEM141, TMEM161A, TMEM169, TMEM176A, TMEM176B, TMEM258, TMEM37, TMEM38B, TMEM88, TMEM97, TMPO, TMPRSS11D, TMT1A, TMT1B, TNFAIP2, TNFRSF21, TOB1, TOE1, TOMM20,
TOP2A, TOPBP1, TOR1AIP2, TOX3, TP53BP2, TP53INP1, TPR, TPX2, TRA2B, TRABD, TRABD2B, TRAF4, TRAPPC2L, TRIM10, TRIM11, TRIM13, TRIM14, TRIM24, TRIM28, TRIM31, TRIM37, TRIM71, TRIP6, TRMT1L, TRMT6,
TRNP1, TROAP, TRPC4, TRPM3, TSHZ2, TSPAN12, TSTD1, TTC21B, TTC38, TTC6, TTF2, TTI1, TTLL12, TTLL4, TTR, TUBB, TUBB4B, TUBB8B, TUBG1, TUG1, TXNDC16, TYMS, TYRO3, UBD, UBE2C,
UBE2K, UBE2T, UBL4A, UCK2, UFD1, UGDH, UGT2B10, UGT2B11, UGT2B4, UMPS, UNC13C, UNC80, UNG, UNKL, UQCRFS1, URB2, USH1C, USO1, USP1, USP13, USP24, UXS1, UXT, VANGL2, VARS1,
VASH2, VAV2, VDAC2, VDAC3, VHL, VIL1, VPS33B, VPS37A, VPS72, VSIG1, VSNL1, VTN, VWA3A, WASF1, WASF3, WDHD1, WDR26, WDR62, WDR72, WEE1, WNK2, WSB1, WWOX, XPO1, XPR1,
XRCC4, XRCC5, XRCC6, XRN2, XYLB, YPEL4, ZBED1, ZBTB16, ZBTB33, ZBTB37, ZBTB7B, ZDHHC14, ZDHHC20, ZDHHC23, ZFP36, ZFP36L2, ZFYVE16, ZGRF1, ZHX1, ZMYND15, ZNF100, ZNF107, ZNF117, ZNF124, ZNF138,
ZNF141, ZNF160, ZNF180, ZNF195, ZNF217, ZNF235, ZNF257, ZNF281, ZNF286A, ZNF429, ZNF43, ZNF431, ZNF445, ZNF467, ZNF510, ZNF516, ZNF519, ZNF669, ZNF670, ZNF672, ZNF678, ZNF681, ZNF682, ZNF687, ZNF692,
ZNF695, ZNF704, ZNF714, ZNF724, ZNF726, ZNF730, ZNF737, ZNF738, ZNF764, ZNF792, ZNF888, ZNF92, ZNRF1, ZNRF3, ZRANB3, ZSCAN2, ZWINT, ZYG11A
